Gene set: CPC006 AGS 6H-pnu 74654-80.0
Species: Homo sapiens
Database: Enrichr library LINCS L1000 Chem Pert
Set type: genes differentially expressed after treatment with a drug or compound
Resource: https://clue.io/

Up-regulated or higher (81):
HDC, GLRX, DCAF11, ASRGL1, ITPR1, IFNW1, APOE, ATXN2L, GRIK1, ATF4, APOA1, DNASE2, NPAS1, ANGPTL2, ARPC2, CD55, PTPRF, TCERG1, ALDH1L1, APOOL, ATP6V0C, TALDO1, TCF12, ACAP1, ARHGEF3,
ATP6V0A1, DTX2, BTD, CRHR1, DKK3, ENTREP3, BHLHE40, RRN3, GRIN1, HRC, STAMBP, L1CAM, CCR9, C2CD5, GTF2E2, GABRA6, ERLIN1, CAPN10, INF2, ITGB3BP, CACNG4, GP9, PPARG, SRCAP, AP1M2,
CCNB1, KCTD14, ACTB, OLFML2B, ATP2B1, GAA, ZNF407, CEP72, MYLK, PIN1P1, NR4A2, CTSL, ASB6, GART, CD59, ADH5, PARD3, ITGA2, JPT2, CYSLTR2, CHD8, COQ8A, PTMA, PGRMC1, CACNG5,
DYRK2, SLC27A3, IL1R1, SPAG7, PRDM4, TANC2

Down-regulated or lower (66):
- ABCC6 (ATP binding cassette subfamily C member 6)
- ABHD2 (abhydrolase domain containing 2, acylglycerol lipase)
- ADRA1A (adrenoceptor alpha 1A)
- ATF7IP (activating transcription factor 7 interacting protein)
- ATN1 (atrophin 1)
- ATRX (ATRX chromatin remodeler)
- ATXN7L1 (ataxin 7 like 1)
- BAZ2A (bromodomain adjacent to zinc finger domain 2A)
- BCR (BCR activator of RhoGEF and GTPase)
- BMP1 (bone morphogenetic protein 1)
- BPESC1 (blepharophimosis, epicanthus inversus and ptosis candidate 1)
- CCKBR (cholecystokinin B receptor)
- CEP97 (centrosomal protein 97)
- COL4A6 (collagen type IV alpha 6 chain)
- COPS7B (COP9 signalosome subunit 7B)
- COPZ1 (coat protein complex I subunit zeta 1)
- CPE (carboxypeptidase E)
- CPNE6 (copine 6)
- CTRB2 (chymotrypsinogen B2)
- DBI (diazepam binding inhibitor, acyl-CoA binding protein)
- DDX4 (DEAD-box helicase 4)
- DPP6 (dipeptidyl peptidase like 6)
- FAM234B (family with sequence similarity 234 member B)
- FGA (fibrinogen alpha chain)
- GABRE (gamma-aminobutyric acid type A receptor subunit epsilon)
- HHEX (hematopoietically expressed homeobox)
- HUNK (hormonally up-regulated Neu-associated kinase)
- IFNA2 (interferon alpha 2)
- IL13RA1 (interleukin 13 receptor subunit alpha 1)
- IL16 (interleukin 16)
- ITSN1 (intersectin 1)
- KAT7 (lysine acetyltransferase 7)
- KHDRBS3 (KH RNA binding domain containing, signal transduction associated 3)
- KIF22 (kinesin family member 22)
- KRT34 (keratin 34)
- LAMB4 (laminin subunit beta 4)
- LPGAT1 (lysophosphatidylglycerol acyltransferase 1)
- MAP3K3 (mitogen-activated protein kinase kinase kinase 3)
- MBNL1 (muscleblind like splicing regulator 1)
- MIS18A (MIS18 kinetochore protein A)
- MLNR (motilin receptor)
- MMP1 (matrix metallopeptidase 1)
- MTMR8 (myotubularin related protein 8)
- NR0B1 (nuclear receptor subfamily 0 group B member 1)
- OPRM1 (opioid receptor mu 1)
- OR2W1 (olfactory receptor family 2 subfamily W member 1)
- OSM (oncostatin M)
- OTOF (otoferlin)
- PAGR1 (PAXIP1 associated glutamate rich protein 1)
- PHKA1 (phosphorylase kinase regulatory subunit alpha 1)
- PRY (PTPN13 like Y-linked)
- PYGL (glycogen phosphorylase L)
- RAB11FIP2 (RAB11 family interacting protein 2)
- RAP2A (RAP2A, member of RAS oncogene family)
- RREB1 (ras responsive element binding protein 1)
- SEC63 (SEC63 protein translocation regulator)
- SLC26A1 (solute carrier family 26 member 1)
- SLC2A6 (solute carrier family 2 member 6)
- SOX11 (SRY-box transcription factor 11)
- TAPBPL (TAP binding protein like)
- TBC1D15 (TBC1 domain family member 15)
- TIMM9 (translocase of inner mitochondrial membrane 9)
- TMT1A (thiol methyltransferase 1A)
- TSPAN4 (tetraspanin 4)
- USP15 (ubiquitin specific peptidase 15)
- WSB1 (WD repeat and SOCS box containing 1)
